Gene list: CA1
Species: Homo sapiens
Database: Harmonizome dataset LINCS L1000 CMAP CRISPR Knockout Consensus Signatures
Description: carbonic anhydrase I. Carbonic anhydrases (CAs) are a large family of zinc metalloenzymes that catalyze the reversible hydration of carbon dioxide. They participate in a variety of biological processes, including respiration, calcification, acid-base balance, bone resorption, and the formation of aqueous humor, cerebrospinal fluid, saliva and gastric acid. They show extensive diversity in tissue distribution and in their subcellular localization. This CA1 gene is closely linked to the CA2 and CA3 genes on chromosome 8. It encodes a cytosolic protein that is found at the highest level in erythrocytes. Allelic variants of this gene have been described in some populations. Alternative splicing results in multiple transcript variants. [provided by RefSeq, May 2014] (NCBI Entrez Gene Database, 759)
Link: https://ncbi.nlm.nih.gov/gene/759
Set type: gene perturbation
Association: gene-gene associations by differential expression of gene A following perturbation of gene B
Measurement: gene expression by L1000 assay

Increased expression (250):
S100A8 IGFBP2 TACSTD2 ALDH5A1 CPA3 MAOA STOM NUSAP1 MMP12 SLC16A1 TRIB2 FGFR3 HSD17B6 KRT6A SRGN ARHGDIB S100A2 MNDA AQP3 CDK14 ALCAM ZBTB18 TGM2 MS4A3 NETO2
PRKDC CSTA GNAQ KRT13 MTHFD1 SCD OLFM4 HBB GCLC S100A9 LAMP3 SPRR1B CYP4F3 PBX1 ENO2 CNTN1 SLC25A37 SLCO1B3 SYNE2 RNASE2 ADAT1 SLC22A4 GLUL FBXO11 TAL1
CDH3 PAK1 RRM2 JAG1 ALOX5 UNC13B AQP9 KIF20A TBL1XR1 XK CD93 LYZ CSF2RB SPOCK1 SLC6A8 GCA CST7 SMC2 CAV2 COPS7A GMCL1 SLC4A1 RAD23B LTA4H LRIG1
A2M C1QB CYP2B6 CD9 RHOB FBXW2 FBP1 ALOX5AP TOP2A AMACR LRP4 PHLPP1 UBXN7 VWF CCNA2 SSX2IP HDAC6 FERMT1 LBH ERLIN2 SORD SPTBN1 KRT6B FCGR3B ISCA1
PPBP LSM5 DPY19L1 TNFSF10 SPRR3 LMNB1 RTN1 PDZD8 MCM6 TNS3 MPO EIF4B MKI67 NES CAAP1 APLP2 DDR2 AKAP7 CPOX PTPRZ1 DUT KIF18A SAXO6 SUB1 SERPINB5
SORL1 SYBU KCNJ2 PLPBP MBOAT2 LMO3 HCLS1 NUCKS1 XPO7 R3HDM2 PSIP1 CRYBG1 AZU1 PRF1 ASPM GOLM1 SERPINA1 WDR7 RUBCNL LAPTM5 PRPS2 CAMK2N1 NEK2 BRD3 GATA2
TSPAN6 FECH KAT7 CNN3 CELSR1 ALDH6A1 RAPSN MTARC2 CEACAM6 HLA-DOB KIF11 GPSM2 GANAB TCN1 MYB SLC30A1 PDE8B CANX HMGB1 GNE GZMK PON2 ERG SCNN1A CENPE
RRM1 KIF14 NCAN GZMA METRN ADORA2B NDC1 SDC1 RCAN1 MLEC DCAF10 NFIB TTK AREL1 CTNNA2 SUCLG2 LARS1 KDM3A AK4 KDM5D PLEK GPD1L ACP6 TYROBP PSTPIP2
TNFSF13B CD27 PLGRKT HSD11B1 ZC3H4 SPARCL1 SCGB1A1 ACP3 DLGAP5 RFNG FRS2 ADNP2 TIMELESS LBR NME4 SRRM1 RNF38 TARBP1 LGALS13 CETN2 ELANE FMO3 AGRN API5 ITGA6
KDSR FAM3C RWDD3 IPO7 PRTN3 SFN PLTP PLEK2 CMPK1 DSC2 PHB2 RPL36 SDC3 SPARC PATZ1 IRF2 RFC3 SFTPA2 TSPAN7 AHSP FBXO3 DIRAS3 SET YEATS4 ZNF652

Decreased expression (248):
CHAC1, CRYAB, HSPA1A, HSD17B2, TFPI2, ADO, RTN2, GPX3, AMDHD2, DCN, ADAMTS1, HSPB8, SLC38A1, IFIT1, SPINK1, TM4SF1, PDGFRA, KRT19, GPC3, EEF1A2, POSTN, KLK5, SGCE, PROM1, CLTB,
ISG15, SCG5, ETFB, CYBA, IFI6, AKR1C2, ATF3, BEX4, EGR2, MIR22HG, ASS1, ABCA8, FST, MMP1, AZGP1, GULP1, LPIN1, SLC16A6, FABP4, TENT5A, DHRS2, SNAI2, ADGRG2, RHOBTB3, PEG10,
KLF6, ZFPM2, SCGB2A1, ANGPT1, RCAN2, PEG3, GCNT3, MX1, F2RL1, SST, IFI44, CTSK, S100A4, FAM30A, PDE4DIP, AURKB, COLEC12, VNN1, TAX1BP3, MAGEA3, LUM, DLK1, IER5, HMOX1, SNX7,
SERPINA5, AFP, ENPP1, MFAP5, GBA1LP, THBS2, AKR1B10, LIF, IFI27, POLR2D, CCND1, SCGB1D2, DDIT3, STK10, NUPR1, TNNC1, TNNI2, CKM, PLAAT3, COL9A3, PIEZO2, DYNLL1, ADAMTS5, CLEC2B, ELF4,
APOD, IFRD1, CHGB, ECM1, PPIF, NEAT1, AKR1C1, NSG1, DKK1, RRAGD, MB, STAP2, TENM3, QPRT, PCOLCE, ACTA1, FTH1, TMPRSS4, TSPAN8, PTP4A3, FBLN5, TFF2, MAP7, LY6E, NUDT9,
FOLR1, PFKP, LGALS1, AKR1B1, CD36, JMJD6, AKAP12, GSTM3, PLCXD1, PDGFRL, JAM3, LRRC15, PDLIM5, WASL, NVL, CDA, PMP22, SCGN, LAMA2, KRT23, TNNI1, CDKN1A, GPX7, TIMP3, MYL11,
L1CAM, KDELR3, ANK2, MAP1LC3B, ALDOA, CREM, FN1, WTAP, BANP, SERPINB8, CCL2, CGA, GNG11, LGALS3BP, CXCL12, NRCAM, SLPI, BTF3P11, SQSTM1, CALML5, MFAP2, CALCA, ANGPTL2, CNPY3, MLPH,
TUBA4A, TIMP2, PHLDA2, APOB, VPS37B, IGFBP6, UPP1, CHKA, CLDN3, MYOT, TWIST1, PDZRN3, KLK11, PLK2, COL14A1, QPCT, SH3TC1, EVI2A, INA, PYCARD, PMAIP1, NYNRIN, ZIC1, CHP1, IL1R1,
CD7, HSPA6, SERPINB2, KLHL41, XIC, PLK3, PERP, AP1M2, CASP10, TNNT1, G0S2, ATP6V0D1, MYRF, LGALS2, TNNT3, DEFB1, GSN, ADIPOQ, NXN, MAPK6, GCG, CRISPLD2, TNNC2, HAS2, RELN,
MYL2, KLF4, CLEC3B, COL6A3, LMNA, LYPD1, CEL, UGT2B28, ARMCX6, CCNE1, ATP6V0B, UCHL1, CFH, ZNHIT1, IFI35, CCL8, CRIP1, PTGER2, HACD1, PLLP, EPS8L1, IL6, APOA1
